SLC35D3
Homo sapiens, CM4AI KOLF21J CRISPRi Gene Perturbation Atlas, Harmonizome

Up-regulated genes (278):
AAR2, ABCA13, ACKR1, ACRBP, ADAD2, ADAMTS9, ADAMTSL2, ADGRE1, AIFM3, ALAS2, ANKRD40CL, ANO5, AOC1, APBB2, APLP1, APOH, ARFGEF1, ARHGAP9, ARR3, ASB12, ASIC3, ASPA, ATP1A4, ATP6V1C2, AURKC,
AVPR1B, BANF2, BMP2, BTC, C17orf114, C2, C20orf144, C6orf136, C6orf163, C6orf58, C8orf74, CACNA1F, CALR3, CARD6, CBLIF, CCDC159, CCDC170, CCDC81, CCDC83, CCNI2, CCR6, CD163, CD226, CD27, CD300LF,
CD70, CDHR3, CDK5RAP1, CEACAM8, CFAP54, CFAP97D2, CIMIP2B, CLEC18C, CLK1, CLRN1, CLVS2, CMTM7, CNGA4, CNTN2, COX19, COXFA4L3, CPA2, CPED1, CPO, CRIP1, CRTC2, CST7, CSTL1, CUEDC1, CX3CL1,
CXCR4, CXCR5, CXorf58, CYP2C8, DAXX, DBF4, DENND6B, DEUP1, DGKQ, DPPA3, EFCAB12, EFCAB7, ELMO3, ENDOD1, ENPP6, EPB42, EPCAM, ERICH6, EVI2A, EYA4, FAM178B, FAM89A, FER1L5, FIBIN, FMO1,
FOXD4L5, GABRG1, GABRR1, GHRL, GNG8, GP1BA, GPRASP1, GREM2, GRIN3B, GRM6, GSDMA, H2BC15, H2BC9, HAL, HEPACAM, HIPK4, HRCT1, HS3ST6, HYOU1, IFIT2, IL17B, IL40, IL9R, INSYN1, IP6K3,
IRX3, ISM2, ITGA1, JAML, KANK4, KCNB1, KCNK9, KCNS1, KHDC1L, KLF17, KLHL34, KMO, LAMA4, LANCL3, LARP7, LDHC, LEKR1, LGALS4, LINC02798, LKAAEAR1, LOC124906010, LRRC32, LY6G5C, LY6G6C, MAGEA4,
MANSC4, MEI1, MIA, MLIP, MRC1, MRLN, MRPL53, MRPS6, MTMR4, MUCL1, NBPF10, NELFA, NGB, NKX2-5, NOTCH2NLR, NOTCH4, NR4A3, NUDT18, NXPH3, OAS1, OC90, OR9H1, OXGR1, P2RY2, PABPC1L2B,
PAX6, PCDHGA7, PCDHGB5, PCSK2, PECAM1, PHF20, PKN1, PLEKHB2, PLN, PLPP4, PLXDC1, PNMA5, POLE, PPP1R27, PRKAR1A, PROM2, PRR22, PRRX1, PTPN20, PVRIG, QRFPR, RASAL2, RASD2, RBM20, RBP2,
REG4, RIPOR1, RLN1, RNF39, RPH3A, S1PR2, SCAP, SCRG1, SDAD1, SDS, SERPINE1, SHE, SIX6, SLA, SLC16A8, SLC22A1, SLC22A31, SLC30A8, SLC7A4, SLC9A2, SMOX, SNAI1, SNAI2, SNX31, SOWAHB,
SP2, SPAG4, SPDYE11, SPDYE6, SPINK13, SPON2, STMND1, SYTL3, TAMALIN, TBPL2, TBX3, TCTN2, TEDC1, TGM1, THEM5, TLR7, TM4SF19, TMC2, TMEM176B, TMEM240, TMIGD1, TMPRSS4, TNFRSF1B, TNFSF13, TNNI1,
TNNT1, TPPP2, TRAPPC6B, TREH, TRIM29, TRIM60, TRIM73, TRPC7, TSHZ1, TUBA3D, UBXN10, UNC5CL, UPK1A, UPK3BL1, UQCC3, VN1R2, VSIG10L2, WFDC1, WFDC13, ZBBX, ZBTB21, ZC3H11D, ZFP3, ZNF140, ZNF517,
ZNF703, ZNF705D, ZPBP
